CPC007 MCF7 24H-ncgc00185684-02-10.0
Homo sapiens, Enrichr library LINCS L1000 Chem Pert

Set type: genes differentially expressed after treatment with a drug or compound
Resource: https://clue.io/

Up-regulated or higher (44):
- ABCA5 (ATP binding cassette subfamily A member 5)
- ABCA6 (ATP binding cassette subfamily A member 6)
- ACTL7A (actin like 7A)
- ADH5 (alcohol dehydrogenase 5 (class III), chi polypeptide)
- APBA1 (amyloid beta precursor protein binding family A member 1)
- APOE (apolipoprotein E)
- ARID5B (AT-rich interaction domain 5B)
- ASRGL1 (asparaginase and isoaspartyl peptidase 1)
- ATP6V0E1 (ATPase H+ transporting V0 subunit e1)
- B9D2 (B9 domain containing 2)
- BHLHE40 (basic helix-loop-helix family member e40)
- CAV2 (caveolin 2)
- CDHR1 (cadherin related family member 1)
- CST6 (cystatin E/M)
- DTL (denticleless E3 ubiquitin protein ligase adapter)
- DTNA (dystrobrevin alpha)
- DTX2 (deltex E3 ubiquitin ligase 2)
- DYRK1B (dual specificity tyrosine phosphorylation regulated kinase 1B)
- EI24 (EI24 autophagy associated transmembrane protein)
- ERLIN1 (ER lipid raft associated 1)
- GRM5 (glutamate metabotropic receptor 5)
- GYS1 (glycogen synthase 1)
- HAVCR1 (hepatitis A virus cellular receptor 1)
- HSD17B11 (hydroxysteroid 17-beta dehydrogenase 11)
- ING1 (inhibitor of growth family member 1)
- INVS (inversin)
- ITGB6 (integrin subunit beta 6)
- KCNA2 (potassium voltage-gated channel subfamily A member 2)
- KIF25 (kinesin family member 25)
- KRT16 (keratin 16)
- KRT31 (keratin 31)
- L1CAM (L1 cell adhesion molecule)
- LMO4 (LIM domain only 4)
- MVB12B (multivesicular body subunit 12B)
- NRP1 (neuropilin 1)
- PPP2R5D (protein phosphatase 2 regulatory subunit B'delta)
- PRKCI (protein kinase C iota)
- PROS1 (protein S)
- PTK2B (protein tyrosine kinase 2 beta)
- SNCA (synuclein alpha)
- SORBS3 (sorbin and SH3 domain containing 3)
- STK10 (serine/threonine kinase 10)
- TRIM13 (tripartite motif containing 13)
- USP14 (ubiquitin specific peptidase 14)

Down-regulated or lower (64):
ACTB BBS4 SATB1 DUSP4 CCT5 CES3 TOR1A STAT5B LAGE3 ARL1 EIF4EBP1 AMH ELP5 HADHA OXCT1 GUCY1A2 EXOC2 CD47 ABCG1 GGTLC2 TIMM17B KIFBP CNIH1 IFNA2 PAGR1
GATA3 ADAM5 ADCY1 JMJD6 DECR1 CD86 DRAM1 TMEM109 EFCAB14 ATP6V1D CAPRIN1 CD7 FUT2 FOLH1 GPX7 GABRG2 ESRRA ZC2HC1C GRK3 EGFL6 RETREG2 H3-3B FLJ11292 AMD1 DUSP3
FLAD1 EED PIP4K2B DSCC1 ALAD CNOT4 E2F4 COPZ2 TGFBR2 CENPA HADHB BABAM2 ARNT DCAKD
